Set: GSE233679 6 V 0 NICOTINAMIDE HUMAN (part 1 of 2)
Species: Homo sapiens
Database: Enrichr library RummaGEO DrugPerturbations 2025
Study: GSE233679
Set type: genes differentially expressed after treatment with a drug or compound
Resource: https://rummageo.com/

Up-regulated or higher (1705):
A2M, AADAC, ABCA3, ABCC1, ABCC3, ABCC4, ABCG2, ABHD12, ABHD4, ABI3BP, ABLIM1, ABLIM3, ABR, ACACA, ACADVL, ACD, ACE, ACO1, ACOT8, ACSL5, ACSS2, ACVRL1, ADA2, ADAM23, ADAM8,
ADAMTS2, ADAMTS4, ADAMTS9, ADAMTSL1, ADAMTSL4, ADAP2, ADCY4, ADCY6, ADGRF5, ADGRG1, ADGRG6, ADGRL2, ADM, ADPRHL1, ADSS2, AEBP1, AFAP1L1, AFF3, AGAP3, AGO2, AHCYL1, AHNAK, AHR, AHRR, AIF1L,
AJAP1, AK1, AK5, AKAP12, AKAP8L, AKR1A1, AKR1B10, AKR1C1, AKR7A2, AKT3, ALAS1, ALDH1A1, ALDH2, ALDOC, ALPK3, AMN1, AMOTL1, AMPD2, ANGEL1, ANGPT2, ANGPTL2, ANKH, ANKRD13A, ANKRD18B, ANKRD33,
ANKRD33B, ANO10, ANO6, AOX1, AP1M1, AP3M2, APBA1, APBA2, APCDD1, APLN, APLP2, APOC1, APOL3, APP, APPL2, ARFGAP3, ARFGEF3, ARGLU1, ARHGAP12, ARHGAP17, ARHGAP23, ARHGAP24, ARHGAP31, ARHGAP4, ARHGEF10L,
ARHGEF12, ARHGEF15, ARHGEF17, ARHGEF2, ARHGEF6, ARHGEF7, ARIH1, ARL10, ARMCX2, ARMCX3, ARPC4-TTLL3, ARRB1, ARRDC4, ART5, ARVCF, ASB1, ASH1L, ASIC1, ASMTL, ASPH, ASRGL1, ATF3, ATG16L2, ATG9A, ATM,
ATP11A, ATP1B1, ATP2B4, ATP7B, ATP8A1, ATP8B2, ATP9A, AVL9, B4GAT1, BAALC, BACE2, BATF3, BAZ2A, BBC3, BBS2, BCAM, BCAP31, BCAR3, BCAT1, BCKDHA, BCL11B, BCL2L1, BCL6, BCL6B, BEX4,
BID, BKGD, BLK, BMERB1, BMP2, BMP6, BMX, BNIP3L, BRAF, BRPF3, BRSK1, BRWD1, BSDC1, BSG, BTAF1, BTBD2, BTG1, BTG2, C11orf96, C12orf75, C14orf119, C14orf39, C1orf115, C1QTNF5, C2CD2,
C2CD4B, C5orf24, C9orf72, CA4, CA8, CACNB3, CADM2, CALCOCO1, CALCRL, CAMK1G, CAMK2D, CAMK2G, CAMKK2, CAMLG, CAPN2, CAPN5, CARD16, CARD19, CARD8, CASP4, CAVIN2, CAVIN3, CBFA2T2, CBL, CCDC102B,
CCDC106, CCDC149, CCDC169, CCDC3, CCDC50, CCDC69, CCDC74B, CCDC85B, CCDC85C, CCDC88C, CCDC92, CCDC9B, CCL14, CCM2L, CCNB1IP1, CCND1, CCND2, CCNG1, CCNG2, CCNI, CCNJL, CCNL2, CCNY, CCRL2, CCSER2,
CCZ1B, CD109, CD151, CD34, CD44, CD46, CD47, CD55, CD59, CD68, CD82, CD9, CD93, CDC42BPB, CDC50A, CDCP1, CDH13, CDH5, CDHR1, CDIP1, CDK5RAP3, CDPF1, CDR2, CDS2, CDYL2,
CEBPB, CEP170, CEP85L, CERK, CERS2, CETN2, CETP, CFAP54, CFDP1, CFI, CFLAR, CGNL1, CHKA, CHRM2, CHST1, CHST15, CHST2, CIART, CIDEA, CIZ1, CKB, CLDN5, CLDN7, CLEC11A, CLEC14A,
CLEC1A, CLEC1B, CLEC9A, CLIP2, CLIP3, CLIP4, CLSTN1, CLU, CMAS, CMIP, CNKSR3, CNNM3, CNOT12, COG6, COL12A1, COL18A1, COL27A1, COL4A6, COL5A3, COL6A1, COL6A2, COLEC12, COTL1, CPEB2, CPED1,
CPM, CPNE1, CPNE2, CPNE3, CPQ, CPT1C, CPXM1, CRACD, CRACDL, CRADD, CRAT, CREB3L2, CREBRF, CRELD1, CRISPLD2, CRMP1, CRTAC1, CRTC3, CRYL1, CSF2RB, CSGALNACT1, CSNK2A2, CSPG4, CSRNP2, CST1,
CST3, CTNNBIP1, CTSA, CTSB, CTSF, CTSS, CTTNBP2, CTXN1, CUL4B, CYFIP1, CYP27A1, CYP3A7-CYP3A51P, CYP51A1, CYSTM1, CYTL1, CYYR1, DAB2, DACH1, DAZAP2, DBNDD1, DBNDD2, DCAF10, DCHS1, DDB2, DDHD2,
DDR2, DDX17, DDX3Y, DEAF1, DENND11, DENND3, DENND4B, DENND4C, DENND5A, DEPP1, DGKA, DGKD, DGKE, DHCR24, DIAPH2, DIP2C, DIPK2A, DIPK2B, DIRAS1, DKK3, DLL4, DMPK, DMRTA1, DMTN, DMWD,
DNAJB5, DNAJC21, DNAJC4, DNALI1, DNASE1L1, DNHD1, DNM2, DNPEP, DOCK1, DOCK6, DOK6, DOK7, DOP1B, DOT1L, DPP7, DPY19L1, DRAM1, DRAM2, DRAP1, DSCAM, DSTYK, DTNA, DTWD1, DUSP12, DUSP14,
DUSP22, DUSP4, DUSP5, DUSP6, DYNLT3, DYRK3, DYSF, E2F5, E2F7, EBF4, ECH1, ECI2, ECM1, EDNRA, EDNRB, EEF1A1, EEF2, EFCC1, EFEMP1, EFHD2, EFL1, EFNA1, EFS, EGFL7, EGFR,
EHD2, EHD4, EIF4A2, EIF4B, ELAPOR1, ELAPOR2, ELK4, ELMO1, ELOVL6, EML1, EMP1, ENG, ENO2, ENTPD1, ENTPD4, ENTREP3, EPB41, EPB41L4A, EPHA4, EPHB4, ERAP1, ERBIN, ERC2, ERCC1, ERCC2,
EREG, ERG, ERGIC1, ERO1B, ESAM, ESM1, ESYT2, ETNK1, ETV1, EXD3, EXOC2, EXOC6, EXT1, EZH1, F11R, F2R, FABP4, FAHD2A, FAM107A, FAM107B, FAM114A1, FAM124B, FAM131A, FAM162B, FAM163B,
FAM167A, FAM171A2, FAM171B, FAM180A, FAM20C, FAM219A, FAM219B, FAM234A, FAM241A, FAM3A, FAM3D, FAM50A, FAM78A, FAR2, FARP1, FASN, FBXL2, FBXL20, FBXO17, FBXO28, FBXO30, FBXW8, FCGRT, FCHSD2, FDFT1,
FERMT3, FEZ2, FGD5, FGF5, FGFR1, FKBP10, FKBP1A, FLG, FLII, FLT1, FLT4, FMN1, FMN2, FMNL3, FMOD, FN3K, FNDC4, FOCAD, FOSL1, FOXD1, FOXF1, FOXF2, FOXK1, FOXK2, FOXL1,
FOXP1, FOXRED2, FRAT2, FRMD4B, FRY, FST, FTL, FXR2, FXYD6-FXYD2, FYCO1, FYN, FZD4, FZD7, G0S2, GAA, GAB2, GABARAPL1, GABBR1, GABRA2, GAL3ST4, GALNT11, GALNT18, GALNT6, GANAB, GBA2,
GBE1, GBP2, GCLC, GCLM, GCNT2, GDF15, GDI1, GFPT1, GFPT2, GIMAP1, GIMAP4, GIMAP6, GIMAP8, GIPC3, GJD3, GK, GLCCI1, GLCE, GLIS1, GLT8D1, GLUL, GMFG, GNA14, GNE, GNPDA1,
GNS, GOLGA2, GOLGA6L9, GOLGA8A, GOLGA8B, GOLGB1, GPAT3, GPC1, GPC2, GPC6, GPIHBP1, GPR161, GPR162, GPR176, GPR37, GPSM1, GPX1, GPX3, GPX4, GRAMD1C, GRAMD4, GRAP, GRAPL, GREM2, GRID1,
GRN, GSDMB, GSDMC, GSDME, GSN, GSR, GSTM3, GSTO1, GSTT2, GTPBP1, GUCD1, GUSB, H6PD, HAS2, HBEGF, HCLS1, HCN2, HDAC5, HECA, HECW2, HERC1, HEXA, HEY1, HEYL, HGSNAT,
HHEX, HID1, HIF1A, HIP1, HIPK2, HLA-A, HLA-B, HLA-DRB1, HLA-E, HLTF, HMG20B, HMGCL, HMGCR, HMGCS1, HMOX1, HOOK3, HOXA10, HOXA5, HOXA7, HOXB3, HOXB4, HOXB5, HOXB6, HOXB7, HP1BP3,
HPCAL1, HPS3, HS1BP3, HS3ST3A1, HS3ST3B1, HSD11B1, HSD3B7, HSP90B1, HSPA12B, HSPB6, HTR1D, HTR7, HTRA1, HTRA3, HYAL2, ICA1, ICAM2, ICAM5, IDH2, IDI1, IER3, IFFO1, IFT140, IFT27, IGF2BP2,
IGFBP2, IGFBP4, IGFBP5, IGFBP6, IL13RA1, IL15RA, IL17D, IL32, IL33, IL33R, IL3RA, IL4I1, IL7R, ILRUN, INHBA, INHBB, INKA2, INPP4A, INPP5D, INSC, INSIG1, IQSEC3, IRF2BP2, IRX2, ITGA1,
ITGA10, ITGA5, ITGA6, ITGA8, ITGB3, ITGB4, ITPKB, ITPR3, ITPRID2, ITPRIPL2, IVNS1ABP, JADE3, JAG2, JAK1, JAK2, JAM2, JARID2, JCAD, JUN, KALRN, KAT2A, KAZN, KCNAB2, KCNE4, KCNF1,
KCNG1, KCNH8, KCNJ2, KCNMA1, KCNN4, KCTD13, KDELR3, KDM4B, KDM5C, KDM6B, KDSR, KHNYN, KIAA0040, KIAA0232, KIAA0513, KIF16B, KIF1C, KIF21B, KIF3C, KIRREL3, KITLG, KLF11, KLF9, KLHL17, KLHL24,
KLHL3, KLHL36, KLHL5, KLHL6, KLK6, KMT2B, KRABD2, KRT19, KRT3, KRTAP1-5, KSR2, KXD1, KYAT1, L3HYPDH, LAMA4, LAMB1, LAMB3, LAMC1, LAPTM5, LARS1, LAYN, LCP2, LDB2, LEMD2, LEPROT,
LGALS3, LHX6, LIF, LIMCH1, LIMD1, LIN7A, LLGL1, LMAN1, LMNB2, LMO4, LONRF1, LONRF3, LOXL2, LPAR1, LPCAT1, LPCAT4, LPIN1, LPIN2, LPP, LRATD1, LRATD2, LRCH2, LRFN5, LRP8, LRRC1,
LRRC32, LRRC70, LRRC8B, LRRC8C, LRRN1, LRRTM4, LSP1, LTBP1, LTBP4, LURAP1L, LXN, LY75-CD302, LYL1, LYST, LYVE1, LZTS1, LZTS2, MACF1, MACIR, MAFG, MAGED2, MALL, MAMDC2, MAML3, MAN1A1,
MAN2A2, MAN2C1, MAP2K3, MAP3K20, MAP3K5, MAP4K2, MAP4K4, MAP4K5, MAPK3, MAPK8IP3, MARCHF2, MARCHF6, MARCKSL1, MAST2, MAST4, MAVS, MBOAT7, MCAM, MCTP1, MDK, MEAK7, MED12, METAP1, METTL9, MEX3A,
MFGE8, MFNG, MGAT4A, MGLL, MGP, MGST1, MGST3, MIB1, MIB2, MID1IP1, MID2, MIER2, MINAR1, MINK1, MKNK2, MLIP, MLLT3, MLLT6, MLPH, MMD, MMP10, MMP11, MMP12, MMP7, MMRN1,
MMRN2, MNMIP1, MOB1B, MOB3C, MOSMO, MPP3, MPZL2, MRI1, MROH1, MSANTD3, MSL1, MSMO1, MSMP, MSN, MTSS1, MTSS2, MTUS1, MUSK, MVD, MXRA8, MYCT1, MYEF2, MYL6B, MYLK, MYO10,
MYO1D, MYO5A, MYO6, MYO9A, MYO9B, MYOF, MZT2A, N4BP3, NAB2, NABP1, NALF1, NAMPT, NANOS3, NAPRT, NAV3, NBAS, NBEAL2, NBPF10, NBPF14, NBPF15, NBPF26, NBPF8, NBR1, NCAPG, NCKAP5,
NCOA3, NDEL1, NDN, NDNF, NDRG1, NEDD4L, NEO1, NETO2, NEURL1B, NFAT5, NFKBIA, NHERF2, NHSL2, NIBAN1, NINJ1, NIPAL3, NIPSNAP2, NISCH, NKTR, NLGN1, NLGN2, NLGN4Y, NLRP1, NME4, NMT2,
NOMO1, NOP53, NOTCH1, NOTCH2NLR, NOTCH3, NOTCH4, NOVA2, NPC1, NPEPL1, NPR1, NPRL3, NPTX1, NPW, NQO1, NR1D1, NR1D2, NR1H2, NR3C2, NR4A2, NR5A2, NRARP, NRDC, NRG1, NRIP1, NRIP3,
NRN1, NRSN2, NSMF, NT5E, NT5M, NTAN1, NTN4, NTNG2, NTSR1, NUAK2, NUCB1, NUDT3, NUMA1, NUMB, NUMBL, NXN, OAF, OBSCN, OCLN, OCRL, OGA, OGDH, OGT, OLFM2, OPLAH,
ORAI1, ORAI2, ORAI3, OS9, OSBP2, OSBPL1A, OSBPL5, OSGIN1, OTOF, P2RX4, P3H3, P4HA2, PABPC1, PACC1, PACS2, PAG1, PALD1, PALMD, PAMR1, PAQR5, PAQR8, PARP16, PARP4, PARVB, PBX2,
PBXIP1, PCCA, PCDH1, PCDH12, PCDH17, PCDH18, PCDHGB5, PCDHGB7, PCDHGC3, PCED1A, PCID2, PDCD4, PDE2A, PDE3B, PDE4B, PDE5A, PDE7B, PDGFB, PDGFRB, PDIA3, PDIA4, PDIA5, PDK3, PDLIM1, PDPK1,
PDPR, PDXDC1, PDZD2, PEAR1, PECAM1, PEX5, PEX6, PFKFB3, PFKM, PFN2, PGF, PGGHG, PGPEP1, PHC2, PHETA2, PHF1, PHGDH, PHKA1, PHLDA1, PI4KA, PIGL, PIK3C2B, PIK3CG, PIM3, PINK1,
PIR, PITPNA, PITPNC1, PITPNM3, PKD1L1, PKIG, PLA2G12A, PLA2G3, PLA2G4C, PLAAT1, PLAU, PLAUR, PLCB1, PLCB2, PLCG1, PLD3, PLEKHA6, PLEKHG1, PLEKHG4, PLEKHG4B, PLEKHM1, PLEKHN1, PLIN2, PLOD1, PLPP3,
PLPPR2, PLXNB1, PNISR, PNKP, PNPLA3, PNPLA6, PNRC1, PODXL, POLG2, POLGARF, POMGNT1, POPDC1, POPDC3, POU4F1, PPARA, PPARG, PPARGC1B, PPFIBP1, PPM1A, PPM1F, PPM1J, PPP1R15A, PPP1R16B, PPP1R3B, PPP1R9A,
PPP2R5A, PPY, PRCD, PRCP, PRDM1, PRDM5, PRDX1, PRDX5, PREPL, PREX1, PREX2, PRKAG2, PRKAR2B, PRKCA, PRKCE, PRKCH, PRKCSH, PRKG1, PRNP, PROB1, PROCR, PRPH2, PRR29, PRRC1, PRRT2,
PRSS12, PRSS3, PRX, PRXL2A, PSG11, PSG3, PSMB10, PSME4, PTGDR, PTGER2, PTGER3, PTGER4, PTGIR, PTGR1, PTK2, PTOV1, PTP4A3, PTPN13, PTPN3, PTPN7, PTPRD, PTPRE, PTPRF, PTPRM, PTPRN2,
PUM2, PXDN, PXMP2, PYGB, QPCT, QSOX1, R3HDM2, R3HDM4, RAB11FIP3, RAB13, RAB1B, RAB24, RAB3B, RAB5B, RAB6A, RABEPK, RABGAP1, RAI14, RALGAPA2, RALGAPB, RALGDS, RALGPS2, RAP1GAP2, RAPGEF1, RAPGEF2,
RAPGEF3, RAPGEF5, RARB, RARG, RASA3, RASA4, RASAL3, RASGRF2, RASIP1, RASSF2, RAVER2, RBFOX2, RBL2, RBM33, RBPJ, RCBTB1, RCN1, RCN3, RCOR2, RDH11, REC8, REEP2, REEP3, RELB, RELL1,
RELN, RFLNB, RFX3, RFX8, RGL2, RGMB, RGS3, RGS5, RGS7BP, RHBDF1, RHOQ, RHPN1, RICTOR, RILPL1, RLF, RNASE1, RNASEK, RNF10, RNF115, RNF128, RNF138, RNF144B, RNF145, RNF146, RNF152,
RNF169, RNF24, RNPEPL1, ROBO2, ROBO4, RORA, RPAIN, RPL12, RPL3, RPS14, RPS6KA3, RRAGD, RRAS, RRM2B, RTN4, RUNX3, RUSC2, RUSF1, S100A13, S100A6, S1PR1, S1PR4, SAMD12, SAMD4A, SAMD8,
SASH1, SAT2, SATB1, SBF2, SBNO2, SCAMP3, SCARA3, SCARB1, SCARF1, SCCPDH, SCHIP1, SCML1, SCN1B, SCN5A, SCN8A, SCRN2, SCUBE3, SDC1, SDC2, SDCBP, SDHA, SDR42E1, SEC14L1, SEC23A, SECISBP2,
SELENON, SELENOP, SEMA3A, SEMA3F, SEMA4C, SEMA6A, SEMA6B, SEMA6D, SEMA7A, SERF2, SERINC3, SERPINB6, SERPINB7, SERPINB9, SFMBT2, SFRP1, SFTPA2, SGIP1, SGSM2, SGSM3, SH2B3, SH2D3C, SH3BGRL2, SH3BP2, SH3BP5,
SH3RF3, SHANK1, SHANK2, SHANK3, SHC1, SHE, SHISA2, SHROOM3, SHROOM4, SIGLEC15, SIPA1, SIPA1L2, SIPA1L3, SIX1, SIX4, SKAP2, SLC12A6, SLC12A7, SLC14A1, SLC16A12, SLC16A7, SLC17A5, SLC17A9, SLC1A1, SLC1A4,
SLC22A17, SLC25A29, SLC25A36, SLC25A37, SLC25A6, SLC26A6, SLC29A2, SLC29A4, SLC2A3, SLC35E1, SLC35E2B, SLC36A4, SLC38A1, SLC41A1, SLC48A1, SLC4A4, SLC4A7, SLC50A1, SLC5A3, SLC67A1, SLC6A15, SLC6A6, SLC6A8, SLC75A1, SLC7A11,
SLC7A14, SLC7A7, SLC9A7, SLC9B2, SLFN5, SLITRK1, SLITRK4, SLITRK5, SMAD1, SMAD3, SMAD4, SMARCA1, SMARCC2, SMIM14, SMOC1, SMTN, SMURF2, SNAP25, SNAPC5, SNCA, SNCAIP, SND1, SNN, SNRK, SNRPA1,
SNRPN, SNX18, SNX31, SNX33, SNX9, SOCS2, SOCS3, SOD2, SORBS2, SORD, SOX11, SOX12, SOX18, SOX7, SPAG9, SPATA13, SPATA18, SPATA31H1, SPCS3, SPEG, SPG21, SPNS1, SPNS2, SPOCD1, SPON2,
SPRY2, SPRY4, SPTBN2, SPTLC2, SQLE, SQSTM1, SREBF2, SRGAP1, SRGAP2, SRGAP2B, SRRM2, SRXN1, SSBP3, SSH1, SSPN, SSTR1, ST3GAL3, ST3GAL6, ST6GAL1, ST6GALNAC3, ST6GALNAC4, STAB1, STAT5A, STC1, STEAP1B,
STEAP2, STK17A, STK17B, STK32B, STMN3, STON1, STPG1, STRN4, STX3, STX6, STXBP1, STXBP5, STYK1, SUCLG2, SULF2, SULT1C4, SUN1, SV2A, SVIL, SYNE3, SYNGAP1, SYNGR2, SYNJ2, SYT16, SYTL2,
TACC1, TACC2, TACSTD2, TAL1, TALDO1, TAMALIN, TAOK1, TAPBP, TAPBPL, TARBP1, TBC1D1, TBC1D14, TBC1D17, TBC1D20, TBC1D30, TBC1D5, TBC1D8, TBKBP1, TBX1, TBX2, TBX3, TBX5, TBXAS1, TCEA3, TCF21,
TCF7L1, TCF7L2, TCIRG1, TEAD2, TECPR2, TEF, TENM3, TESC, TFEC, TFPI, TGFB1I1, THBD, THBS2, THEMIS2, THSD1, THSD4, TIE1, TIMP1, TIMP3, TINAGL1, TIPE1, TJP2, TKT, TLE2, TLL1,
TM4SF1, TM4SF18, TMC6, TMCC3, TMED3, TMEFF2, TMEM108, TMEM132A, TMEM132B, TMEM158, TMEM167B, TMEM170B, TMEM191B, TMEM214, TMEM259, TMEM35A, TMEM47, TMEM50B, TMEM68, TMEM88, TNFAIP2, TNFRSF10B, TNFRSF10C, TNFRSF10D, TNFRSF14,
TNFRSF1B, TNFRSF25, TNFRSF6B, TNFSF12, TNFSF15, TNFSF18, TNFSF8, TNIP1, TOB2, TOLLIP, TOP1, TOX2, TP53BP1, TP53I11, TP53INP1, TP53INP2, TPCN1, TPD52, TRAF7, TRAFD1, TRAK1, TRAP1, TRHDE, TRIB1, TRIM3,
TRIM37, TRIM47, TRIM56, TRIOBP, TRNP1, TRO, TSC22D1, TSLP, TSPAN12, TSPAN15, TSPAN18, TSPYL2, TSTD1, TTC17, TTC29, TTC3, TTC32, TTC7B, TTLL1, TTLL10, TTLL11, TTLL3, TUB, TUT7, TVP23B,
TWF2, TXNDC5, TXNIP, TXNRD1, TYSND1, UACA, UAP1L1, UBC, UBE2D1, UBE2E1, UBE2J1, UBE2R2, UBL4A, UBR4, UBXN6, UBXN7, UGDH, ULK1, UNC119, UNKL, USP13, USP20, USP25, USP3, USP42,
USP48, UST, VAMP5, VAMP8, VASH1, VAT1, VEGFB, VEGFC, VGF, VHL, VMP1, VPS33B, VPS37C, VPS39, VWF, WASF2, WBP2, WDFY2, WDR13, WDR26, WDR27, WDR37, WFS1, WIPI1, WIPI2,
WNT2B, WNT5A, WNT5B, WSCD1, XKR8, XRRA1, YAP1, YBX3, YIPF4, YIPF6, YPEL5, YY1, ZBED4, ZBTB4, ZBTB41, ZBTB7A, ZC3H6, ZDHHC18, ZDHHC7, ZER1, ZFC3H1, ZFP36L1, ZFYVE9, ZHX3, ZKSCAN1,
ZMAT1, ZMAT3, ZMIZ1, ZMYM2, ZNF117, ZNF217, ZNF24, ZNF337, ZNF358, ZNF366, ZNF382, ZNF395, ZNF449, ZNF451, ZNF514, ZNF521, ZNF529, ZNF550, ZNF717, ZNF740, ZNF761, ZNF785, ZNF804A, ZNF83, ZNF862,
ZNRF1, ZSCAN18, ZSCAN30, ZSWIM5, ZSWIM6

Down-regulated or lower (1770):
PEX26, SMIM10L1, ADGRL3, TARS1, GMNN, HNRNPH1, MLH1, MTRR, UNC13B, DPYSL3, BAZ1B, COPS2, PACSIN2, BTN2A1, COPS8, USP18, YTHDF2, RANBP1, GULP1, ITM2A, DDX60, SLC67A2, SLC71A2, RGS4, HSPB8
